LJP006 A549 24H-NVP-TAE684-0.37
Homo sapiens, Enrichr library LINCS L1000 Chem Pert

Set type: genes differentially expressed after treatment with a drug or compound
Resource: https://clue.io/

Up-regulated or higher (70):
- AMIGO2 (adhesion molecule with Ig like domain 2)
- ANK3 (ankyrin 3)
- ANXA4 (annexin A4)
- APOD (apolipoprotein D)
- CAV2 (caveolin 2)
- CCNG1 (cyclin G1)
- CCNG2 (cyclin G2)
- CD44 (CD44 molecule (IN blood group))
- CDKN1B (cyclin dependent kinase inhibitor 1B)
- CES2 (carboxylesterase 2)
- COLEC12 (collectin subfamily member 12)
- CYP1B1 (cytochrome P450 family 1 subfamily B member 1)
- DDX17 (DEAD-box helicase 17)
- DMBT1 (deleted in malignant brain tumors 1)
- DUSP6 (dual specificity phosphatase 6)
- EFEMP1 (EGF-like fibulin extracellular matrix protein 1)
- EXT1 (exostosin glycosyltransferase 1)
- FEZ1 (fasciculation and elongation protein zeta 1)
- FXYD5 (FXYD domain containing ion transport regulator 5)
- GOLGA8A (golgin A8 family member A)
- GOLGA8B (golgin A8 family member B)
- GOLGA8H (golgin A8 family member H)
- GPX4 (glutathione peroxidase 4)
- GSTK1 (glutathione S-transferase kappa 1)
- GUSB (glucuronidase beta)
- HBP1 (HMG-box transcription factor 1)
- HLA-B (major histocompatibility complex, class I, B)
- HLA-E (major histocompatibility complex, class I, E)
- HNMT (histamine N-methyltransferase)
- IER5 (immediate early response 5)
- IFI6 (interferon alpha inducible protein 6)
- IKBKB (inhibitor of nuclear factor kappa B kinase subunit beta)
- IRS2 (insulin receptor substrate 2)
- ITGA3 (integrin subunit alpha 3)
- ITM2B (integral membrane protein 2B)
- ITPR3 (inositol 1,4,5-trisphosphate receptor type 3)
- KRT7 (keratin 7)
- LDOC1 (LDOC1 regulator of NFKB signaling)
- LEPR (leptin receptor)
- LIMCH1 (LIM and calponin homology domains 1)
- LPAR6 (lysophosphatidic acid receptor 6)
- LXN (latexin)
- MEF2C (myocyte enhancer factor 2C)
- MMP7 (matrix metallopeptidase 7)
- MT1E (metallothionein 1E)
- MT1F (metallothionein 1F)
- MT1H (metallothionein 1H)
- MT1HL1 (metallothionein 1H like 1)
- MT1X (metallothionein 1X)
- MT2A (metallothionein 2A)
- NEAT1 (nuclear paraspeckle assembly transcript 1)
- NNMT (nicotinamide N-methyltransferase)
- NPEPL1 (aminopeptidase like 1)
- NT5E (5'-nucleotidase ecto)
- PBX1 (PBX homeobox 1)
- PLAAT3 (phospholipase A and acyltransferase 3)
- PSMB8 (proteasome 20S subunit beta 8)
- PYCARD (PYD and CARD domain containing)
- RCBTB2 (RCC1 and BTB domain containing protein 2)
- RSRP1 (arginine and serine rich protein 1)
- RTN3 (reticulon 3)
- SH3BGRL (SH3 domain binding glutamate rich protein like)
- SOX4 (SRY-box transcription factor 4)
- SULT1A1 (sulfotransferase family 1A member 1)
- TIPARP (TCDD inducible poly(ADP-ribose) polymerase)
- TM4SF4 (transmembrane 4 L six family member 4)
- TNFSF10 (TNF superfamily member 10)
- TPP1 (tripeptidyl peptidase 1)
- TRAPPC6A (trafficking protein particle complex subunit 6A)
- TXNIP (thioredoxin interacting protein)

Down-regulated or lower (48):
- LEF1 (lymphoid enhancer binding factor 1)
- KHDRBS3 (KH RNA binding domain containing, signal transduction associated 3)
- IL1RN (interleukin 1 receptor antagonist)
- SLC1A4 (solute carrier family 1 member 4)
- SLC7A1 (solute carrier family 7 member 1)
- PDHX (pyruvate dehydrogenase complex component X)
- IARS1 (isoleucyl-tRNA synthetase 1)
- CKS2 (CDC28 protein kinase regulatory subunit 2)
- WT1 (WT1 transcription factor)
- GINS1 (GINS complex subunit 1)
- SPRR3 (small proline rich protein 3)
- MCM10 (minichromosome maintenance 10 replication initiation factor)
- UGDH (UDP-glucose 6-dehydrogenase)
- MMP9 (matrix metallopeptidase 9)
- IGHM (immunoglobulin heavy constant mu)
- TMEM158 (transmembrane protein 158)
- PHGDH (phosphoglycerate dehydrogenase)
- E2F2 (E2F transcription factor 2)
- LYZ (lysozyme)
- ROBO1 (roundabout guidance receptor 1)
- COL3A1 (collagen type III alpha 1 chain)
- CDC25A (cell division cycle 25A)
- PTGDS (prostaglandin D2 synthase)
- TNC (tenascin C)
- TDP1 (tyrosyl-DNA phosphodiesterase 1)
- TEX10 (testis expressed 10)
- LOXL1 (lysyl oxidase like 1)
- HBB (hemoglobin subunit beta)
- POLE2 (DNA polymerase epsilon 2, accessory subunit)
- HSPA14 (heat shock protein family A (Hsp70) member 14)
- DUSP2 (dual specificity phosphatase 2)
- COL6A2 (collagen type VI alpha 2 chain)
- ODC1 (ornithine decarboxylase 1)
- CCNA2 (cyclin A2)
- MREG (melanoregulin)
- RMI1 (RecQ mediated genome instability 1)
- PPAT (phosphoribosyl pyrophosphate amidotransferase)
- TOP2A (DNA topoisomerase II alpha)
- RFC3 (replication factor C subunit 3)
- IL1R2 (interleukin 1 receptor type 2)
- NREP (neuronal regeneration related protein)
- BCAT1 (branched chain amino acid transaminase 1)
- SACS (sacsin molecular chaperone)
- NOP16 (NOP16 nucleolar protein)
- SGCB (sarcoglycan beta)
- PYCR1 (pyrroline-5-carboxylate reductase 1)
- PCP4 (Purkinje cell protein 4)
- PBK (PDZ binding kinase)
